Organism: Homo sapiens
Source: Enrichr library L1000 Kinase and GPCR Perturbations
Set type: genes differentially expressed after knockdown, knockout, mutation or overexpression of the named gene
Resource: https://clue.io/

Up-regulated or higher (300):
ABCA11P, ABCD3, ABCG1, ACHE, ADAM20, ADAM22, ADAMTS5, ADARB2, ADCYAP1R1, AFF4, AK1, ALMS1, ALOX15B, AMELY, AOAH, AOC2, AP5Z1, ARFGEF2, ARHGEF12, ART4, ASMT, ASTN2, ATF6B, ATP5F1A, ATP6V0E1,
ATXN2, BAALC, BACE1, BAZ1B, BDNF, BLZF1, BMP4, BMP6, BMPR1A, BUD31, C22orf46P, CARM1, CBLL1, CBX3, CC2D1A, CC2D2B, CCDC134, CCDC181, CCL17, CCNK, CCT6B, CD209, CDK5R2, CDYL, CEACAM3,
CFAP70, CHCHD3, CHD7, CHRNB2, CIDEA, CLEC3B, CNGB3, COBL, COQ6, COX7A2, CPEB3, CPNE6, CR1, CSF3, CSNK1D, CTDSP1, CXCL2, CXXC1, CYP2A7P1, CYP2R1, DBP, DCLK1, DENND5A, DENND5B, DKK2,
DLC1, DLX6, DOCK2, DZANK1, EDNRB, EEA1, EEF1G, EIF1B, EIF5A, ELL2, EMC9, EPB41L4A-DT, ESPN, EVX1, F2, FAM131A, FAM222B, FAM89B, FAS, FBL, FBXW12, FDXR, FECH, FER, FJX1,
FN3K, FOXB1, FOXL1, FXYD1, GADD45A, GADD45GIP1, GALR1, GAS2, GDAP1, GEMIN7, GLRX2, GMFG, GMPPA, GNG3, GNPAT, GOLPH3, GPR4, GRIA3, GRIK5, H1-6, H2AC17, HABP4, HCN2, HGFAC, HIP1R,
HOMER1, HOXB5, HRC, HTR5A, HTR7, HYAL3, IBA57, IBTK, ID2B, IFNA6, IKZF1, ING1, INPP5F, IPO4, KANK3, KBTBD2, KCNAB2, KCND2, KCNK12, KIAA0319L, KIF1C, KIF2A, KLHDC8A, KRT8, KRT8P12,
L3MBTL1, LAMA1, LAMA2, LBX1, LCT, LHCGR, LOC100129648, LOC100130331, LOC100130741, LOC100134713, LOC647070, LUZP2, MADD, MAFK, MAGI1, MBL1P, MBNL2, MCF2, MEX3C, MTRF1L, MYH15, MYT1, MZF1, NAALAD2, NACA2,
NAGPA, NAV3, NCOA3, NEU2, NEURL1, NONO, NPY2R, NRG2, NSMF, NTRK3, OAZ1, OR10H1, P2RX3, P2RX4, PABPC3, PAPOLG, PARP3, PCNX2, PDZD7, PHAF1, PHLDA1, PIGO, PITX3, PKD1, PLCD1,
PLCH1, PMS2P2, POLL, POLR2A, POM121, POM121L9P, PPP2CB, PPP2R2B, PPP4R4, PRB3, PRELID3B, PSPH, PTGES2, PTP4A2, RAB8A, RAD52, RASGRP2, RASSF1, RBFA, RBM4B, RBP1, REV3L, RPGR, RPL23AP32, RPL27A,
RPL37A, RPLP2, RPP40, RPRD2, RPS13, RYR3, S1PR1, SACK1E, SCAMP1, SCIN, SCN7A, SCTR, SELPLG, SEMA3D, SEMA6A, SHQ1, SIGLEC1, SIRT3, SLC12A4, SLC13A2, SLC18A2, SLC22A3, SLC49A3, SMAD2, SMAD6,
SMIM14, SNAP91, SPAST, SPATA6, SPI1, SRI, SRM, SRPX2, SRSF9, SS18, ST8SIA3, STUM, STXBP3, SYT11, TAF7, TBC1D22B, TBX6, TEDAR, TEP1, TIMM23, TNP1, TPST1, TRIM31, TRIM9, TRIO,
TSR1, TTLL5, TUBA3C, TUBB3, TXNL1, UNC5C, USP20, VAMP4, VPS4A, WAPL, WARS2, WDR25, WDR74, WIZ, WSB1, XYLB, ZCCHC24, ZFAND5, ZFHX2, ZIC4, ZKSCAN5, ZNF132, ZNF408, ZNF7, ZSCAN12

Down-regulated or lower (300):
PSMD2, RPS18, RHBDD3, STIL, DUSP3, MAPKAPK5-AS1, GCN1, BSN, KRT6A, HTR1D, DAPP1, CYP27A1, CBX5, DNPEP, HLA-DRB4, GABARAPL2, RPLP1, CENPB, CIDEC, WSCD2, KIF25, SFI1, SCN10A, POP1, ABCC2,
FANCI, SLC17A7, DIAPH3, EXO5, FLJ20712, DIAPH2-AS1, ALS2CL, PADI4, ANKRD36, PARVA, PNOC, H2BC15, KAT5, SLC6A5, SLC39A9, PUM3, ORC5, ARHGEF11, PLA2G4C, ARSB, MUC8, TLN1, FUT3, SLC7A8, KATNBL1,
POLDIP3, F13B, OR5I1, LRRC19, MPL, CLEC4E, MTCL2, IL22, UBE2L6, ZNF248, GOLGA4, NUP54, GDPD5, PPBPP2, BAZ2B, SCMH1, SCAI, GMNN, RHBDL1, FAABTP, ACOX1, ABHD18, VPS52, AAK1, KCNMB3,
NVL, LINC00652, KRT36, NAA11, IDH3G, HUS1, THUMPD1, ZMYM6, ERCC8, MITF, PCDHA9, CD44, IQGAP1, FBXL18, BTK, ANG, GHR, CADPS2, TOLLIP, DIS3, ORC3, TMEM214, RAN, UBQLN3, NHLH1,
VAMP1, IL3, DNMT3L, ABHD8, DAO, PIAS1, NABP1, ERAP1, RNASEL, SELENOT, RPS7, TRIP11, NMT1, RPL39, CCZ1B, LOC51145, IDS, ADRB3, EDDM3B, PIGL, LOC79015, IRF3, YY2, AKAP11, RABL3,
DOCK5, MRPS7, PTCD1, CAMK2G, CYB5R3, SLC61A1, HAO1, MOGAT2, FGFR2, UQCR10, PKDREJ, FAF2, GPR50, MYCNOS, ZNF133, TSPAN15, CCL18, BAIAP2L2, XPO4, OPN3, TNFRSF21, PCDHGA9, ST14, TCP11, PSG11,
GTF3C2, FMR1, PXN, STAG3L4, NOL9, EDDM3A, SH3TC2, CAPN10, ALOXE3, ZBTB5, SHCBP1L, NFS1, VRK2, CCL16, ROS1, CES1, PLPP1, ATP6V0A2, GLYAT, IFT88, IKBKB, SEMA7A, E2F1, AFM, ZNF286A,
CLDN16, SP4, LOC100506469, MGAT4C, ST3GAL2, RNASEH2B, TAGLN, GPR107, HNF4A, ISG20L2, TPST2, RFPL3, EFCAB14, NAA16, USP21, HSF1, ACO2, CYP20A1, SIRPG, ZNF384, BIN2, SULT1B1, KIAA0930, LPAR3, ZNF492,
CHRNB4, HNF4G, RASA1, EPYC, RPS19, SNAP23, HIRIP3, GPX5, VPS28, RPL7A, SERPINF1, CAST, KCNJ14, MIA2, CCDC7, IRS4, PLK4, APTX, DNAJC6, RPL27, AQP8, MRPL48, PPM1A, CBLN1, BIRC5,
FHIT, UBE2O, PDC, TRIM10, CPA4, PPP1R12B, MTMR11, ILKAP, TRAF3IP3, UBE2Q1, CDC40, RPS10, SMIM2, RFPL2, RPS24, PRC1, RPLP0, HDDC2, PHF20, THUMPD2, TAF6, AIP, SLC18A1, FAT2, ZKSCAN3,
SNUPN, PRKAB2, L2HGDH, TAPBP, TAS2R1, TRAPPC8, SCARB2, CTSK, SLC13A4, PRAMEF11, FOXRED2, HERC3, HLA-DRB6, URGCP, MAGEB1, NUP155, RENBP, LOC100507284, SLC35F6, RORB, NR5A2, CRLF2, OR1A1, DGCR11, CNNM1,
NCKIPSD, CCDC30, SH3PXD2A, PSME3IP1, UBXN4, LRRC37BP1, POPDC2, KRT5, CASKIN2, HIVEP3, DCP2, MRPL34, TGFBRAP1, RPS23, SRCAP, SRSF10, TDRD7, IRF2BP1, GSTA4, GSTP1, SMG7, MMP13, CYB5R1, OTUD4, PIM1

Gene list: CHRM1 knockdown 96h HEPG2
